# Sodium Salicylate_HS-578T

Organism: Homo sapiens
Source: Harmonizome dataset Tahoe Therapeutics Tahoe 100M Perturbation Atlas
Set type: drug perturbation
Association: gene-drug perturbation associations by differential expression of gene following drug perturbation
Measurement: gene expression by RNA-seq

Sodium Salicylate perturbation in HS-578T cell line (Tahoe Therapeutics)

Increased expression (100):
FN1, IGFBP3, COL6A3, SERPINE1, FTH1, SPARC, COL1A2, TPM4, VEGFA, VIM, VCAN, TGFBI, YWHAZ, STC1, ITGA2, TIMP3, LOXL2, PABPC1, CD44, PLEC, ZBTB38, ECE1, BHLHE40, FBN1, IER3,
COL6A1, SFTPA2, LIMS1, CLMP, HLA-B, MAP1B, ITGB1, MARCKS, EEF2, ASPH, COL1A1, ATP13A3, SLC39A14, ITGA5, SLC4A7, NKAIN3, CCND1, GAPDH, F3, HSP90AA1, P4HA1, TMEM158, MACF1, PALM2AKAP2, FLNA,
WWTR1, RND3, LOX, PLOD2, B2M, INHBA, LAMC1, EDIL3, P4HB, CTSB, HLA-A, SQLE, ACTG1, COL6A2, IGFBP7, TM4SF1, LMAN1, ADM, PLOD1, DCBLD2, NRP1, P4HA2, RPS6, TNIP1, BNIP3L,
CAVIN1, RPLP0, ERRFI1, FSTL1, LDHA, LTBP1, ANXA2, SDC2, CALM1, CA12, FTL, S100A10, ERO1A, DSTN, RPL35A, NR3C1, RNF145, CSDE1, CKAP4, CALU, LIMA1, MYH9, BZW1, POSTN, TNFRSF10B

Decreased expression (100):
HSPA5, GBE1, KCNMA1, UBC, CADM1, TRIO, FNDC3B, NDRG1, PRELID2, CAMTA1, SUPT3H, SMYD3, PSD3, RBMS3, RPS27A, ENO1, IARS1, ADAMTS6, AHNAK, PPP3CC, RNF220, NPM1, ROBO1, KDM4B, AGAP1,
COL7A1, ABI3BP, GFPT1, CDK13, JARID2, RBM39, POLR2A, SPDYA, TBC1D22A, FNIP1, LCOR, CMIP, ZCCHC7, GOLGA4, VPS13B, COG5, UBE2E2, PDIA5, CLIC4, CTNNA1, SENP5, PDE10A, DGKI, TBC1D23, EGFR,
USP34, RSRC1, MAML2, TMED7, KCTD16, RBPMS, MMAB, PCBP2, RBFOX1, SEC22A, PLCB1, NDEL1, UBR4, KCNQ5, BCAS3, UBR5, XYLT1, PPP6R3, SLC24A3, BIRC6, FBXO32, TRPS1, TENM1, DIP2C, ANKHD1,
ZNF207, SCFD2, LARP1B, NABP1, ADAMTS16, MON2, COL5A1, SLC8A1, EIF4A1, CTNNB1, SLC30A7, TMSB10, KDM3A, SETX, BBS9, RPL23, CSNK1A1, SEC61A1, AAK1, HSPA9, BRAF, ATP2A2, ZBTB20, TTC28, SOD2
